Silenced gene: TMED2
Species: Homo sapiens
Database: CM4AI KOLF21J CRISPRi Gene Perturbation Atlas, Harmonizome

Up-regulated genes (237):
YIPF2, C9orf152, SLC25A41, OR2A1, GGPS1, USP20, ABCG8, LCN1, PRKCQ, RBM3, UFM1, NUTM2A, ARRB1, ASTE1, LRRC59, ADGRG1, LAX1, HMX1, ELOVL6, ZNF436, RDH12, PSD2, BHLHA9, NDUFS4, EPHB3,
IGFL3, CYP51A1, GSTO1, AGT, PODXL, IZUMO1, TRIM63, SEC13, IFI27L1, ZNF775, KCNN4, TCN1, TMOD4, ASCL5, PKNOX2, HBG2, TSPAN1, TEX101, TRMT44, HCN3, SEMG1, LCN9, SSR4, ANGPTL3, TCAF2,
NAT9, AJM1, HAS1, WDR18, GRIA3, PSG3, GRAP2, TMEM176A, TXNDC16, C1QTNF1, NLRP5, CASS4, TBC1D28, RBMS3, APOBEC4, SEC31A, APOA2, HMGCS1, IGFBP6, C19orf44, MOV10L1, AOC2, PNMA8C, FLVCR2, CLDN24,
NDST4, C7orf57, GDAP1L1, LRRC43, CRYGN, NSL1, ANKHD1, FZD6, PODNL1, S1PR5, PJA2, CYP2W1, CSF1R, NPAS3, MLN, SLC13A4, PECAM1, ANXA1, KCND3, TUBB1, GARNL3, SLC26A3, THTPA, G6PC1, REM2,
COL19A1, CRHR2, LOC730098, CCN5, TAF13, APOA5, MYEOV, GREP1, ZNF740, SHC4, PRDM12, ADAM32, PRRG1, OPN5, NOTUM, KLF4, OR56A4, PPP1R3D, RCN3, PFN4, TTC22, CTRL, CDC26, SDSL, RASSF10,
DUSP29, TMEM184A, MEIG1, LRRC32, SLC4A1, ZNF322, TK2, CROCC2, FLVCR1, SERP1, OR10H5, SPINK6, CNR2, MYH7, NRROS, ACVRL1, PLIN3, RPEL1, SPATA31A1, GOSR2, CDC42BPB, NIM1K, XRCC3, SLC2A5, SAMD11,
SERF2, PMM2, OR52N5, CLEC4G, ZNF541, ZNF804B, IKBIP, ENOX1, TSHZ1, KLK6, KRT23, PRSS22, LOC124902436, EMCN, EML3, CPO, SLC25A45, STARD4, CPSF7, C20orf204, EIF2AK3, SPINT4, SPATA31H1, OR7D2, GOLGA6D,
CHI3L2, MS4A15, BAAT, FCAR, WDFY4, ARMH1, KRT86, R3HDML, ZAN, SGSM1, ARF4, KRT81, TMEM196, DNAH8, TMPRSS11D, CCDC87, APOBEC3A, ATP5IF1, UPK3BL2, LRRN4, HTR2C, SCLT1, SOSTDC1, KCTD19, CYGB,
AKR1B10, CCDC68, BMP2K, NRN1, PIP5K1C, ANKRD2, CRYGB, RCCD1, SLC6A2, HKDC1, GFPT1, HHIPL2, PKD2L1, DRC1, GCM1, NTRK1, FAM114A1, ZNF587, ARHGAP40, SAMD5, SCRT2, TAFA3, CASZ1, KBTBD3, CEP250,
RNF151, SMAP1, RHCG, BSX, STARD6, TCEAL2, ANKRD62, AMBRA1, MYCN, COPG1, LYZL4, ABHD10
